Gene list: AB-74-VK99_10uM
Species: Homo sapiens
Database: Harmonizome dataset NIBR DRUG-seq U2OS MoA Box Gene Expression Profiles
Description: Dose=10uM, Mycophenolate Mofetil, HM74A) Receptor Agonists;GPR109A;Inosine 5'-Monophosphate Dehydrogenase (IMPDH) Inhibitors;Nicotinic Acid (Niacin targeting IMPDH1, IMPDH2 (Novartis, 5281078)
Link: https://pubchem.ncbi.nlm.nih.gov/compound/5281078
Set type: drug perturbation
Association: gene-drug perturbation associations by differential expression of gene following drug perturbation
Measurement: gene expression by RNA-seq

Increased expression (371):
MYL12A, GPX1, SERF2, MT1E, LARP6, CDPF1, RPS2, FTL, MDK, RPS27L, HCFC1R1, SUGCT, TP53I3, CCDC85B, C19orf33, LCE1B, MIMS2, TREM2, BEX2, SH3BGRL3, IMPDH2, RPLP1, S100A6, PHLDA2, KRT17,
GDF15, RAD51C, S100A10, RPS19, KRTAP2-3, LCE1C, S100A2, TMSB10, SAC3D1, PCLO, FHL2, GABARAP, PNKD, PPDPF, OST4, LCE1E, LAGE3, RNASEH2C, TNNT1, RPL28, NAXE, HRNR, C8orf82, YPEL3, NPPB,
SQSTM1, TAF10, TIMP1, RPL15, NECTIN4, PADI4, SELENOW, NNMT, ORAI3, LGALS7B, MYL6, COX6B1, MRPL13, YBX3, SLC25A4, MZT2B, GRHL3, SULF2, BAX, CRYBG2, STARD10, MIF4GD, WBP1, LY6E, PHLDA3,
GAST, VSTM1, GSTP1, CYFIP2, MZT2A, CLEC11A, APOBEC3B, FAM120C, MAFF, SDC4, FDXR, PARD6G, DMBT1, FOLR3, INPP5D, MOB3B, EI24, CSRP1, TAGLN2, RARB, SLC25A39, COX14, CYP4F3, BBC3, MTHFD2L,
SLC52A1, CCDC142, C11orf68, GNG4, TCTA, CCN2, GPNMB, WFDC3, SMIM29, RPLP2, NDUFA7, STK32C, TIMM8B, NME4, RASGRP4, BCL2L1, NINJ1, HES6, BLVRB, CLDN1, IFI27L2, DYNLRB1, CREB5, BCL7C, CLTB,
ABHD14B, PLK3, PFDN5, ETNK2, SEC14L2, OPCML, NUDT22, RPP21, CYGB, ANAPC16, SERINC2, IL18, MAGED2, CMBL, KANK3, FRMD6, ALOX5, ATF3, AEN, EGFL7, RHOC, RPS11, CNFN, CDK2AP2, KISS1,
RRAS, RPS28, CCL26, C5orf46, CHURC1-FNTB, DPM3, JUND, COX6A1, CTF1, MAFK, TRIP6, GRIN2C, GPX4, FTH1, XDH, HDAC5, SPANXB1, SCAND1, IL11, TMEM107, TMEM229B, COPS6, GGTLC2, MT3, MMP23B,
GNG5, APOBEC3C, RABAC1, VAMP1, RPL19, FKBP1A, PHPT1, SF3B6, TNS4, ABHD14A, VMP1, AIG1, PRAF2, NENF, TRNP1, AREG, LSM4, CFLAR, SYCE1L, ERGIC3, NEURL1, BTG2, PARD6A, INSL4, AVPI1,
DDTL, TSTD1, ATP6V1F, TMEM52, ISG15, IFITM2, RPP25L, TMEM223, SYTL3, TMEM160, TSPAN11, PTPRR, ITM2C, EPC1, MAP3K13, OLFM1, GABARAPL1, WIPF1, AK1, VAMP2, ATOX1, TSPAN1, WWOX, PTGES, CRYAB,
TXNIP, IL11RA, CD44, AGPAT1, PCID2, AGBL5, POMZP3, RPL39L, S100A4, SGSM1, IER3, SUN3, SERTAD1, SSH2, SLAMF9, GPX3, ANKRD2, RFNG, OBSL1, CLTRN, SELENON, MT1H, TMEM141, RACK1, INPP1,
ETV4, ALKBH7, TSLIG3C, C12orf42, TXNDC17, PTP4A3, MPLKIP, NSG1, C19orf81, TMEM54, ZNF771, MLF2, MICALL1, ZNF358, FOLR2, MT1X, RPL9, MCRIP1, LEPROT, MIEN1, AURKAIP1, ATP5MC2, CSTB, NDUFB4, DPYSL4,
ACYP1, VWA5A, RNF144B, DNAJB2, RPS24, MYL1, TNFRSF12A, NDUFB2, C1orf56, DDIT3, RPL29, CCL4, CAMK2N2, HSD17B8, LRRC8A, SLC12A4, TMEM59L, VGF, TNFRSF14, UQCRQ, KIAA1755, GSG1, FKBP1B, MT2A, CFAP58,
SAMD4A, NUPR1, NKX2-5, RPL37, RTL8A, ROMO1, GSN, DGKA, RPL26, ZMAT3, EFEMP2, BRK1, UBB, COX7C, EIF3K, WWC3, C11orf24, NUDT8, FMC1-LUC7L2, NSMF, PIDD1, HS1BP3, POMGNT1, S1PR4, RRAD,
UBE2QL1, RAB4B, PPP1R15A, CYSRT1, ASTN2, CCDC63, NXNL2, BEST3, COQ8A, ISCU, NAT16, CYB5R3, SPANXA1, PDE6G, SLC48A1, TMCC2, TMEM134, ANO2, DMAC1, INAFM2, TPK1, VEGFB, EDA2R, ATP5IF1, CD70,
GSTM3, GOLT1A, OLFML3, MYL9, DDB2, DMKN, C1orf122, WFDC2, KIFC2, ERV3-1, B9D1, CSF1, ICAM1, TP53INP1, SERPING1, F2R, HIGD2A, SCN3B, TIMP2, EEF1G, CUTA

Decreased expression (309):
DHRS2, TUBB, BOP1, HSP90AB1, EDF1, DTYMK, HSPA1A, CLPTM1L, RPL22L1, DNAJA1, HNRNPAB, TFDP1, TUBB4B, TCF25, TUBA1B, DNAJC5, ARFRP1, PPM1G, RBM14-RBM4, ILF3, SERPINH1, MRPL12, HDGF, METTL26, NUBP2,
HNRNPD, MCM3, TUBA1C, NPM1, XRCC6, RBM10, RRM2, CCT7, HNRNPA2B1, CIRBP, SRSF2, BRD9, MCM6, ILF2, PHB2, SLC19A1, SNRPB, SCD, HSPA8, MAGED1, SRSF3, EIF3C, RPN1, EIF3B, SRSF9,
PGK1, EIF6, IPO4, DDX56, RBM3, RRP36, PYCR3, DVL1, TPM1, KPNB1, CHLSN, NUDC, ECI1, HNRNPU, HNRNPC, DNAJB1, RAN, ITGAE, ANP32B, EEF1A2, STOML2, MCM7, CCT5, GAS6, PTOV1,
PTMA, CDC20, TACC3, CAPN15, EWSR1, HSPE1, PSRC1, PSMC3, CYCS, DGCR8, HNRNPH1, WDR46, HDGFL2, MCM5, PUF60, BIRC5, PES1, NOL12, NUP62, MAGEA3, CCNI, C19orf25, HNRNPF, GPC1, HOXA7,
CANT1, DENR, NES, SHC1, PPP4C, PRPF19, IMMT, PSMD7, EIF5, TEDC1, HSPBP1, TPI1, BUD31, INF2, SET, EIF3I, PLOD1, ARMC7, NDUFAF8, TUBA1A, CCT3, RANBP1, GNB1, SF3B3, TBCD,
UBE2I, KLHDC4, PRC1, NOLC1, AP2A2, MRPS34, SLC7A11, LRPAP1, MYH9, METRNL, GNB1L, MAGEA1, KTN1, KIF2C, DKC1, FBXO9, TUBA3C, PIF1, RNPS1, MED10, SDF2L1, PHF19, EBNA1BP2, ANTKMT, RAD23A,
DNPEP, MTG1, ARPC2, DNAJC11, SLC38A10, CENPF, UPP1, HSP90B1, DNAJC8, BMS1, TRA2A, CCT6A, SAFB, SFPQ, SNRPA, NAT10, MRPL14, HSPA5, GPS1, INTS11, HAGHL, MRFAP1, ELAVL1, ENO1, CALM2,
WDR73, ATF4, PGRMC1, CSE1L, RNF126, CHD4, FUS, NTHL1, HNRNPDL, PANK4, KRT10, SMG9, CMSS1, PDXK, FAM174C, FAAP100, SMIM19, PFN1, ITGA5, YBX1, CCT2, TTC38, SLC1A5, DBNL, CSDE1,
POLR2J, RUFY1, KRT75, SHMT2, TKFC, TRIP12, DYNLL1, CNDP2, RTCB, CDCA8, GDI2, AFG3L2, XPO1, RIC8B, FASTKD4, NOC2L, USP7, SMC4, UCKL1, TMX2, ACO1, EIF4G2, PSMD2, RXRA, TANK,
ORC5, CALML4, ID1, KCTD15, NUDT18, MN1, NT5C, TPGS1, SLC12A7, MIMS1, E4F1, PIGQ, RNF135, TPD52L2, MAP7D1, BCAP31, CCDC93, FDXACB1, DUS1L, NDUFB10, KIF20A, ABCF2, EIF5AL1, RAB11FIP4, SKA2,
SREBF1, FADS2, ELOVL5, PRPF31, CTNNA1, MATR3, MKI67, DHX30, SUN2, TMEM250, MORF4L1, FKBP4, NTMT1, ARFGAP1, TCF7L2, HACD3, NOP56, COX19, RPUSD1, DHRSX, VCP, HNRNPA1, TTC1, EFTUD2, SNRPC,
TMED2, RBM28, TMSB4X, CNPY4, POLR2B, SRFBP1, EEF2, MRPL30, PEPD, ANP32A, CUL4A, ERLIN1, CDK4, GAR1, HADH, UBE2E3, HNRNPM, HSPD1, PFKP, SYNCRIP, HMGCL, NCBP1, HSD17B10, RECK, EIF2S3,
PRPF8, DDX42, TOMM40, WAC, CLTC, PVR, THOC5, STAU2, TAFA5
